Organism: Homo sapiens
Source: CM4AI KOLF21J CRISPRi Gene Perturbation Atlas, Harmonizome

Up-regulated genes (269):
KLK6, NMBR, RIMBP3C, PHACTR3, GRIN3A, NIBAN3, LRRC17, TXLNG, RDH8, FBXW12, RELCH, MAD2L1BP, OPRK1, PFKFB1, MBOAT4, C3AR1, TEX48, OR52A5, EPHB1, ZNF625, TNFRSF12A, GCM1, PRR3, HSPA1L, SRL,
SHCBP1, EPOP, FOXG1, SCRT1, STAU2, GJB5, SUPT7L, TMEM42, ATP23, SMIM23, TERB1, SLC46A2, ELOVL4, SLC52A1, PTGER3, WDR41, TMEM45B, SRMS, PYGO1, KMO, SLC26A4, TP53RK, INCA1, C1GALT1C1L, ZNF596,
S100B, PEBP4, TAS2R10, HYPK, STMN1, CNOT3, KIAA1755, COQ3, PTPRQ, ATP1B1, YIF1B, JAM2, CES3, NT5DC2, ERBB4, NEK9, MFAP4, TMEM272, TNNI1, ASPA, OVCH1, MVP, TMPRSS2, KLB, FGR,
OSR2, IZUMO1, GGT7, ZNF557, TBC1D17, DNAH2, KRT15, APOH, UNC13C, RAP2B, ELFN2, TMEM139, NWD2, CIMIP6, RUFY4, SCNN1D, CATSPERT, FAM221B, LMNTD1, SGCA, ZNF598, CCDC27, USP22, CDHR4, PCBD2,
IQCF1, SPINK9, EVPLL, RACGAP1, SP5, NDUFS4, ANKRD61, RFX8, IL33, ARL5C, FGF18, IFIT1B, IFIT2, PGM5, RSPH10B2, CSNK2A3, PLEKHS1, PRKG2, HAPSTR2, H3C4, AQP6, HKDC1, PDZD9, POLB, IPO8,
CALHM2, EMILIN2, SLC22A24, MUSTN1, CXCR4, XKRX, FDX1, ZNF792, UCN, NCF1, HLA-G, DRC12, CTNS, LY6L, IHO1, KCNK13, SST, TACR2, AK1, PLB1, CIMAP1D, CACNA2D4, SLC25A29, PCDHGA7, ALDH3A1,
DNAH8, CTRC, EVA1B, TMEM98, ZNF532, STEAP4, SETSIP, HRH4, TMEM150B, NEB, ACTG2, DCDC2B, AMER2, MIOX, APBB3, SOWAHD, C9orf43, TACSTD2, PPM1H, BNC1, ADRB3, WFDC6, ACSBG2, ATP13A5, SPOCK2,
GGTA1, SKOR1, SMIM9, GAPVD1, ABLIM3, CYP4B1, EDN1, KLHL18, DLX1, TLR2, TOPAZ1, UPK1A, CDK5R2, STRC, TBPL2, MRO, NCLN, TLR3, NUMA1, FLYWCH1, TAT, ZAR1L, HSPA2, TGM1, GALNT15,
RBM44, GPR75, ALDH8A1, PRSS54, IL17D, SCN2A, SRD5A2, PGLYRP1, C1QTNF9B, TTC16, PCDHB1, SH2B1, TMPRSS6, HNF4A, ITGB3, ZNF648, INSYN2B, LRRC32, TNFSF4, ADGRE3, C5orf52, STMN4, GRIA2, HAL, MRPL19,
SMPD3, SPDYE17, COXFA4L2, OR6J1, GLRB, RARRES1, RRAS, CFAP107, PRDM1, ALLC, CD70, CFAP184, CTXND2, TMPRSS12, SHISAL1, ZNF404, PTGES3L, CIMIP4, PNMA8C, ADAM7, PCDHGC3, ADAMTS5, CCDC38, PRR33, FAM161B,
MCTP1, NCR3LG1, USP10, GOLGA8S, EDN3, KIF5A, PCDHA6, THBD, CLEC4M, CFAP90, GADL1, LIMS3, IGSF22, BHLHA15, SPACDR, RPRD1B, CD34, BOLL, SEMA3E

Silenced gene: PURA
